Fus Participates Circrna Biogenesis GSE83226 1
Mus musculus, Enrichr library RNAseq Automatic GEO Signatures Mouse

Study: GSE83226
Set type: genes differentially expressed between conditions of a GEO RNA-seq study

Up-regulated or higher (250):
GM17732, Ndn, Tedc2, Zfp979, Jmjd7, Trmt1, Slc9a8, Gm15429, Lims2, Foxr2, Prim1, Ing5, Pcdhac2, Ptk2b, Mmp2, Fmr1nb, Taf15, Zfp383, Mvp, Cc2d1b, Chct1, Litaf, Rtl8c, Gle1, Mif4gd,
Commd9, Zfp599, Cers2, Gm13169, Ppp2r3c, Ino80c, Bfsp1, Enpp5, Lpxn, Ogfr, Pnp2, Ppp2r5b, Gsap, 4833420G17Rik, Masp2, Cd247, Cbx7, Gm13140, Pnma3, Cdh6, Exosc10, Cpsf4, Lipo2, Lamtor1, Csn3,
Minar2, Tram2, Spink10, Fbxo44, Pnma5, Rabif, Wdr55, Ift172, Gm7645, Catsperd, Med24, Flrt2, Mthfsd, Usp26, Ipo9, Ciapin1, Baat, Eny2, Ddx27, Pmm2, Slc9a9, Zfp617, Pcsk1, Pcmtd1, Gcnt2,
Zfp709, Mrpl49, Ddhd2, Dhx40, Cirbp, Ppox, Polr3b, Herc4, Jpt2, Col4a2, Marveld2, Adora1, Gm12751, Ddi2, Vps16, Rps4l, Rfc3, Stag3, Cpq, Vax2, Abcg2, Vxn, Dnajb3, Myo9b, Mpdu1,
Aldh1a7, Gm28437, Trub2, Kdm4d, Mt1, Gm3604, Zcchc18, Snx17, Tmem201, Sec23ip, Ormdl2, Gucy1a1, Lmo2, Xlr3b, Gps2, Fasl, Atl1, Vipr1, Cyp4f16, Prima1, Tal2, Jazf1, Gm9800, Nckap1l, Zfp981,
Smg5, Xlr3a, Zfp992, Nat8f4, Rrm1, Uros, Filip1, Fastkd3, Rtl8b, Eloc, Cubn, Plaur, Gm6723, Tmem176b, Slc7a4, Nrbp1, Star, Phldb2, Gm11841, Ggt7, S100a1, Golga2, Tspyl3, Rtl8a, Gpx7,
Alyref, Mad2l2, Dusp16, Tex15, Fam237b, Slc23a2, Gcc2, Creb3, Wdr45, Cnrip1, Cntf, Ptpn2, Ralgapa2, Snurf, Slc41a2, Elk4, Cnep1r1, Tmem183a, Gabrr2, Lztfl1, Flywch2, Jade1, Gm2223, Foxa1, 4930453N24Rik,
Inpp5j, Gpr85, Zdhhc4, Scfd1, Atp10d, Ghdc, Akr1c13, Nlrp4f, Heph, Idh3g, Rbm3, Muc2, Tmem196, Slc30a1, Etv1, Gm10167, Tent5b, Brix1, Slx1b, Zfp784, Ralyl, Faap100, Nudt16l1, Scg5, Gm44133,
Laptm4a, Gpm6a, Txnrd2, 5730409E04Rik, Ddx4, Cebpz, Pdf, Edaradd, Ufc1, Nipal2, Srpx, Zfp941, Syce1, Reep2, Apip, Elapor1, Gm5124, Urm1, Gm28551, Brms1, Shisa5, GM29106, Slc45a1, Adamts8, Zfand4,
Mt2, Tex11, Efcab7, Uck1, Ifit1bl1, Acaa1a, Lipo3, Rnh1, D8Ertd738e, Rtl9, Sco2, Sec24d, Crispld1, Trmt6, Mael, Greb1l, Tspan7, Gpcpd1, Rtel1, Ppp1r36dn, Bphl, Armcx7-ps, Sema3a, Efcab5, Arfgap2

Down-regulated or lower (250):
Rad9b, Sack1h, Gm14021, Spsb4, H2ac23, Alg14, Irak1, Pitpnm1, Stx16, mt-Co2, Fhad1, Trmt1l, Plcd1, Evpl, Itfg1, Osgep, Spg11, Abcd1, Brd8dc, Tcf20, Gm10382, Capn11, Mxra7, Pbx2, Zfp219,
Fermt3, Zfp560, Spef1, Mpst, Vps53, Rreb1, Map3k10, Fzd9, Efs, Ptprs, Gm20472, Ccdc17, Nwd1, Arl6ip6, Obsl1, Eno3, Il3ra, Cfap144, Gm20474, Tex54, Purg, Adam23, Stac3, Yjefn3, Ppm1k,
Il7, Mybl1, Ddx3y, Nherf1, Gls, Nhlh1, Dcxr, Tmem25, Naglu, Kif13b, Nudt13, Ccnyl1, Rprm, Ahi1, Lingo4, Moxd1, Pcdha1, Mkx, Zfp644, Ufsp2, Qsox2, Hsd17b8, Syt13, Gipr, Fam217a,
Dnai4, Klhl1, Prkdc, Nhlh2, Mylpf, Pank2, Ssh3, Ccdc163, Pcdhb9, Gm16044, Fus, Cacna1h, Sox1, Prdx6, Synm, Tmed5, Spag6l, Micall1, Lemd2, Synj2bp, Pgls, Tbc1d9b, Sall4, Coq5, Mettl27,
Prdm5, Phf14, RP23-220F20.2, Tmem231, Ints6, Epop, Ctr9, Rpp40, CT868723.1, Senp8, Dll3, Slc25a12, Lgals4, Mto1, Srpk1, Slc25a37, Sympk, Hltf, Gm16042, Grcc10, Lsp1, Lrrn1, Trpc2, Nr2f6, Usp25,
Dpp8, Nthl1, Phf7, Plekhn1, A230052G05Rik, H2bc8, Rcn3, Slc4a11, Gnb3, Gm15427, Vars1, Gm28503, Tpm3, Zfp696, Adcyap1r1, Ankrd27, Kmt5c, Cep95, Adm, Lgi4, Pou3f2, Per3, Best4-ps, Misp, Slc1a5,
Pcyox1, Ulk2, Garem2, Tapbp, Arhgap5, Coasy, Gm10163, Slc4a2, Inpp5f, Chd2, Isoc2a, Triobp, Pigv, Inha, Rbm15, Foxk2, Padi2, Zfp629, Mipep, Nup153, Ppp6r2, Kcnn1, Eif2s3y, Dlg4, Btbd19,
Mtrfr, Nlrp5-ps, Ehbp1l1, Baz1a, GM10718, Clca3a1, Resp18, Ahnak2, Igsf8, Pgpep1, Grm2, Egfem1, Gatb, Gm20458, Igflr1, Plekha1, Gramd1a, Nefm, Uty, Garin1a, F930015N05Rik, Slc68a1, Tspan14, Thra, Qdpr,
GM43738, Ttc3, Mss51, Tmem123, Zfp692, Npr2, Kdm7a, Gm28035, Myo16, Cfap300, Notch4, Olig1, Pik3c2a, Pcdhb11, Ccdc171, Cacng1, Cul7, Phgdh, Pcdha9, Sdk2, Shmt2, Dusp19, Ogdhl, Slc4a7, Lmbr1,
Cmc4, 1700030C10Rik, Dpysl4, Trim9, Gm4724, Doc2b, Pcca, Hap1, Tmem94, Dpm1, Glcci1, Vmn2r87, Rgl3, Btbd8, Trank1, Rims2, Asic1, Ntrk1, Slc8a2, Gm5784, Stx2, Chgb, Col11a2, Rft1, Cdkn1a
